# GNB1

Organism: Homo sapiens
Source: Harmonizome dataset CM4AI KOLF21J CRISPRi Gene Perturbation Atlas
Set type: gene perturbation
Association: gene-gene perturbation associations by differential expression of gene A following perturbation of gene B
Measurement: gene expression by RNA-seq

guanine nucleotide binding protein (G protein), beta polypeptide 1. Heterotrimeric guanine nucleotide-binding proteins (G proteins), which integrate signals between receptors and effector proteins, are composed of an alpha, a beta, and a gamma subunit. These subunits are encoded by families of related genes. This gene encodes a beta subunit. Beta subunits are important regulators of alpha subunits, as well as of certain signal transduction receptors and effectors. Alternative splicing results in multiple transcript variants. [provided by RefSeq, Sep 2013] (NCBI Entrez Gene Database, 2782)

Increased expression (219):
PDILT, PLIN1, RSPH6A, SPINK6, WNT3A, GLYAT, AZGP1, IQCJ, DUSP10, FFAR4, OR52A5, SLC46A3, GPR6, NTRK1, CD5, MYBPHL, PDE6A, PDE6C, WDR87, SLC26A4, SERPINA11, LILRB3, NUGGC, GPR26, ACY3,
FAM9B, EPHB3, NR4A2, DDX53, LEP, FXYD2, PSD2, R3HDML, SPN, B3GNT8, SLC23A3, SLC39A5, GNAT3, EDDM3B, OR2AJ1, KCNE1, CRH, KYNU, OC90, IRX5, SLC22A16, CSNK2A2IP, EIF2S3B, ROPN1B, AVPR1A,
VN1R1, MLN, CEACAM6, C1QTNF9B, PCP4L1, KCND1, GOLGA6L7, PCNX1, SPEGNB, LRRC8C-DT, C1orf232, STPG3, DNAAF6, H2BW2, TERB2, CABCOCO1, RTL9, TIMD4, FMR1NB, ARHGAP15, IL31RA, LTBP2, MAP1LC3C, RHOXF2, RLBP1,
DDX47, DNMT3L, FPR3, FPR1, AXDND1, FCGR2B, IL1R1, RBM44, PLB1, MS4A13, SLC12A3, FAM186A, TBX3, ZIC4, LIX1, SLC22A10, BANF2, FIGLA, FNDC8, LRRC46, AKR1B15, MOS, SLC38A3, NOG, CLDN34,
CERKL, SPZ1, CAPSL, ANKRD62, TSPAN32, HSPB2, CH25H, OR8H1, KCNC2, KRT15, LRRC32, KLHL6, C11orf91, ARR3, HRCT1, OR14J1, NTN5, AGAP2, SIAH3, PROK1, C20orf144, ART1, CHI3L2, ALOXE3, CPSF4L,
GCOM1, BPI, TIGD3, UBXN10, ZIM2, RSPH10B, MUC16, FGG, PRSS55, PHOX2A, TMEM86B, CHAD, OTP, ZBED6, FOXP3, ETV3L, IL10RA, SFTA2, TMPRSS13, PCDHAC1, GLT6D1, OR52N2, ADRA1B, PADI4, OPN1SW,
GRAPL, GH1, CARNS1, PXT1, ACKR2, FADS6, PSORS1C1, SERPINB7, ABCA13, MLC1, C9orf57, MMP3, ZSCAN9, ZIC2, TOP2A, VPS11, NAB2, COPS6, SESTD1, SPECC1, MBOAT2, CBL, H2AC25, WWOX, SPINT2,
NOPCHAP1, KCTD15, UXT, FBXO21, CLDN12, E2F5, ENG, H2BC15, PHACTR4, NXF1, MICA, ENC1, LMF2, UBE2Q1, CTNS, TMEM88, SHOX2, FNTB, WDR91, GJB7, AKR1D1, HAPLN2, RPH3A, SHLD3, SLC22A24,
PSD4, EPHA10, POLR1D, LSMEM1, CD99, RPN2, XRN1, HACD3, TAF5, SLC22A17, COL27A1, TEP1, MSRA, MUS81, TCF12, CPVL, RPL37, NPAT, RAC1

Decreased expression (102):
- AIFM3 (AIF family member 3)
- CYP2F1 (cytochrome P450 family 2 subfamily F member 1)
- RGPD5 (RANBP2 like and GRIP domain containing 5)
- PIK3C2G (phosphatidylinositol-4-phosphate 3-kinase catalytic subunit type 2 gamma)
- FLT3LG (fms related receptor tyrosine kinase 3 ligand)
- GAL3ST2 (galactose-3-O-sulfotransferase 2)
- CCR3 (C-C motif chemokine receptor 3)
- GRIN1 (glutamate ionotropic receptor NMDA type subunit 1)
- HTR3E (5-hydroxytryptamine receptor 3E)
- POF1B (POF1B actin binding protein)
- BLCAP (BLCAP apoptosis inducing factor)
- ADAM21 (ADAM metallopeptidase domain 21)
- GNB1 (G protein subunit beta 1)
- OR2A42 (olfactory receptor family 2 subfamily A member 42)
- GNRH1 (gonadotropin releasing hormone 1)
- CHRND (cholinergic receptor nicotinic delta subunit)
- PNLDC1 (PARN like ribonuclease domain containing exonuclease 1)
- CHADL (chondroadherin like)
- DNAH2 (dynein axonemal heavy chain 2)
- NOTO (notochord homeobox)
- CD22 (CD22 molecule)
- LPO (lactoperoxidase)
- SULT1A3 (sulfotransferase family 1A member 3)
- KCNAB3 (potassium voltage-gated channel subfamily A regulatory beta subunit 3)
- SLC47A2 (solute carrier family 47 member 2)
- THBD (thrombomodulin)
- CFAP65 (cilia and flagella associated protein 65)
- SIGLEC7 (sialic acid binding Ig like lectin 7)
- SVOP (SV2 related protein)
- PODNL1 (podocan like 1)
- RIPPLY2 (ripply transcriptional repressor 2)
- LOC122526780 (uncharacterized LOC122526780)
- RBPJL (recombination signal binding protein for immunoglobulin kappa J region like)
- ABLIM3 (actin binding LIM protein family member 3)
- C11orf42 (chromosome 11 open reading frame 42)
- CDK20 (cyclin dependent kinase 20)
- C22orf42 (chromosome 22 open reading frame 42)
- BAHCC1 (BAH domain and coiled-coil containing 1)
- ELN (elastin)
- RHBDL1 (rhomboid like 1)
- BRD4 (bromodomain containing 4)
- FDX2 (ferredoxin 2)
- NDNF (neuron derived neurotrophic factor)
- LINC02560 (long independently transcribed non-coding RNA 2560)
- PHETA2 (PH domain containing endocytic trafficking adaptor 2)
- LINC02762 (long independently transcribed non-coding RNA 2762)
- TTLL5 (tubulin tyrosine ligase like 5)
- CREG2 (cellular repressor of E1A stimulated genes 2)
- COPS3 (COP9 signalosome subunit 3)
- TRIM56 (tripartite motif containing 56)
- TMEM181 (transmembrane protein 181)
- NTRK3 (neurotrophic receptor tyrosine kinase 3)
- SEPTIN8 (septin 8)
- RTF2 (replication termination factor 2)
- CDYL (chromodomain Y like)
- DNAJC21 (DnaJ heat shock protein family (Hsp40) member C21)
- PLAUR (plasminogen activator, urokinase receptor)
- SIRT4 (sirtuin 4)
- NTNG2 (netrin G2)
- HEY1 (hes related family bHLH transcription factor with YRPW motif 1)
- SYNM (synemin)
- MYOZ1 (myozenin 1)
- RXFP1 (relaxin family peptide receptor 1)
- EXOC3L2 (exocyst complex component 3 like 2)
- ASB16 (ankyrin repeat and SOCS box containing 16)
- UPK1B (uroplakin 1B)
- ZFP57 (ZFP57 zinc finger protein)
- TRAPPC6A (trafficking protein particle complex subunit 6A)
- ABCB8 (ATP binding cassette subfamily B member 8)
- LIG3 (DNA ligase 3)
- KLHL28 (kelch like family member 28)
- HCK (HCK proto-oncogene, Src family tyrosine kinase)
- RBM48 (RNA binding motif protein 48)
- GPX8 (glutathione peroxidase 8 (putative))
- ARHGAP17 (Rho GTPase activating protein 17)
- RNF141 (ring finger protein 141)
- TEX15 (testis expressed 15, meiosis and synapsis associated)
- MBD5 (methyl-CpG binding domain protein 5)
- SUPT4H1 (SPT4 homolog, DSIF elongation factor subunit)
- RRAGC (Ras related GTP binding C)
- ME1 (malic enzyme 1)
- SLIT3 (slit guidance ligand 3)
- SNRPD3 (small nuclear ribonucleoprotein D3 polypeptide)
- STK11 (serine/threonine kinase 11)
- ATF6 (activating transcription factor 6)
- ZNF664-RFLNA (ZNF664-RFLNA readthrough)
- EXOC5 (exocyst complex component 5)
- FAM43A (family with sequence similarity 43 member A)
- NMT2 (N-myristoyltransferase 2)
- TTLL11 (tubulin tyrosine ligase like 11)
- PGCKA1 (PDCD10 and GCKIII kinases associated 1)
- POFUT4 (protein O-fucosyltransferase 4)
- PKD1 (polycystin 1, transient receptor potential channel interacting)
- ZNG1F (Zn regulated GTPase metalloprotein activator 1F)
- CDC42EP3 (CDC42 effector protein 3)
- NHS (NHS actin remodeling regulator)
- EYA4 (EYA transcriptional coactivator and phosphatase 4)
- CCM2 (CCM2 scaffold protein)
- SARAF (store-operated calcium entry associated regulatory factor)
- MAN2A2 (mannosidase alpha class 2A member 2)
- TBC1D1 (TBC1 domain family member 1)
- MYOZ3 (myozenin 3)
